CPC017 MCF7 6H-er 27319 maleate-10.0
Homo sapiens, Enrichr library LINCS L1000 Chem Pert

Set type: genes differentially expressed after treatment with a drug or compound
Resource: https://clue.io/

Up-regulated or higher (102):
- CXCR5 (C-X-C motif chemokine receptor 5)
- PTN (pleiotrophin)
- ADAM17 (ADAM metallopeptidase domain 17)
- ZBTB24 (zinc finger and BTB domain containing 24)
- IDH3B (isocitrate dehydrogenase (NAD(+)) 3 non-catalytic subunit beta)
- PCDHA10 (protocadherin alpha 10)
- HSPG2 (heparan sulfate proteoglycan 2)
- OR10J1 (olfactory receptor family 10 subfamily J member 1)
- BMP3 (bone morphogenetic protein 3)
- CSK (C-terminal Src kinase)
- EFHD1 (EF-hand domain family member D1)
- ALMS1 (ALMS1 centrosome and basal body associated protein)
- AHCYL2 (adenosylhomocysteinase like 2)
- OGT (O-linked N-acetylglucosamine (GlcNAc) transferase)
- ACAA2 (acetyl-CoA acyltransferase 2)
- NR2E3 (nuclear receptor subfamily 2 group E member 3)
- NRP1 (neuropilin 1)
- IER3IP1 (immediate early response 3 interacting protein 1)
- PDGFRA (platelet derived growth factor receptor alpha)
- BCKDHB (branched chain keto acid dehydrogenase E1 subunit beta)
- COLGALT2 (collagen beta(1-O)galactosyltransferase 2)
- SCYL3 (SCY1 like pseudokinase 3)
- ITCH (itchy E3 ubiquitin protein ligase)
- LAMB4 (laminin subunit beta 4)
- HBB (hemoglobin subunit beta)
- CAPN10 (calpain 10)
- PIP4K2A (phosphatidylinositol-5-phosphate 4-kinase type 2 alpha)
- EDNRB (endothelin receptor type B)
- IGFALS (insulin like growth factor binding protein acid labile subunit)
- BAHCC1 (BAH domain and coiled-coil containing 1)
- AAK1 (AP2 associated kinase 1)
- KCTD7 (potassium channel tetramerization domain containing 7)
- PROM1 (prominin 1)
- KCNA3 (potassium voltage-gated channel subfamily A member 3)
- ALOX5AP (arachidonate 5-lipoxygenase activating protein)
- NEU2 (neuraminidase 2)
- PVR (PVR cell adhesion molecule)
- DTX2 (deltex E3 ubiquitin ligase 2)
- HSPA1L (heat shock protein family A (Hsp70) member 1 like)
- NR3C2 (nuclear receptor subfamily 3 group C member 2)
- PRPF18 (pre-mRNA processing factor 18)
- PTPRC (protein tyrosine phosphatase receptor type C)
- IPPK (inositol-pentakisphosphate 2-kinase)
- TMEM62 (transmembrane protein 62)
- IFNA14 (interferon alpha 14)
- PLA2G2E (phospholipase A2 group IIE)
- IFT122 (intraflagellar transport 122)
- COPE (coat protein complex I subunit epsilon)
- P2RY2 (purinergic receptor P2Y2)
- BRD4 (bromodomain containing 4)
- DDX28 (DEAD-box helicase 28)
- IGF2R (insulin like growth factor 2 receptor)
- PTMA (prothymosin alpha)
- APOA1 (apolipoprotein A1)
- ID3 (inhibitor of DNA binding 3)
- CYBB (cytochrome b-245 beta chain)
- LOX (lysyl oxidase)
- CPNE6 (copine 6)
- NR4A3 (nuclear receptor subfamily 4 group A member 3)
- HAX1 (HCLS1 associated protein X-1)
- TEAD3 (TEA domain transcription factor 3)
- XK (X-linked Kx blood group antigen, Kell and VPS13A binding protein)
- UCP3 (uncoupling protein 3)
- IDH3G (isocitrate dehydrogenase (NAD(+)) 3 non-catalytic subunit gamma)
- PPID (peptidylprolyl isomerase D)
- KRT18 (keratin 18)
- LILRB3 (leukocyte immunoglobulin like receptor B3)
- MPP3 (MAGUK p55 scaffold protein 3)
- KEL (Kell metallo-endopeptidase (Kell blood group))
- RGS9 (regulator of G protein signaling 9)
- PHF24 (PHD finger protein 24)
- AMHR2 (anti-Mullerian hormone receptor type 2)
- TBC1D1 (TBC1 domain family member 1)
- NUP42 (nucleoporin 42)
- KRT5 (keratin 5)
- KNG1 (kininogen 1)
- ADCY9 (adenylate cyclase 9)
- TMEM156 (transmembrane protein 156)
- KCNJ5 (potassium inwardly rectifying channel subfamily J member 5)
- ASCL1 (achaete-scute family bHLH transcription factor 1)
- PVALB (parvalbumin)
- IQCC (IQ motif containing C)
- LINC00574 (long independently transcribed non-coding RNA 574)
- ITGA8 (integrin subunit alpha 8)
- TOX4 (TOX high mobility group box family member 4)
- PTPN13 (protein tyrosine phosphatase non-receptor type 13)
- CLOCK (clock circadian regulator)
- TGM2 (transglutaminase 2)
- KLHL27 (kelch like family member 27)
- IFNW1 (interferon omega 1)
- HNRNPA3 (heterogeneous nuclear ribonucleoprotein A3)
- HS2ST1 (heparan sulfate 2-O-sulfotransferase 1)
- JUN (Jun proto-oncogene, AP-1 transcription factor subunit)
- PHC1 (polyhomeotic homolog 1)
- COPZ1 (coat protein complex I subunit zeta 1)
- SMYD3 (SET and MYND domain containing 3)
- ESR1 (estrogen receptor 1)
- IL22RA1 (interleukin 22 receptor subunit alpha 1)
- ASCC1 (activating signal cointegrator 1 complex subunit 1)
- ASAP2 (ArfGAP with SH3 domain, ankyrin repeat and PH domain 2)
- HEY1 (hes related family bHLH transcription factor with YRPW motif 1)
- TAFAZZIN (tafazzin, phospholipid-lysophospholipid transacylase)

Down-regulated or lower (162):
CHD3, ATP2C1, ARID5B, CTF1, EVL, CASP3, RAC2, SLC35A1, FUT7, ATP8B4, SLC25A14, FUT3, COL9A2, LIPA, FAM149B1, FDFT1, ANKRD10, ELK4, CHTOP, CAPNS1, ARHGAP44, NUSAP1, GRM1, ARAP2, ISOC1,
ANKRD36BP2, CREBBP, IGHM, ACTB, CASP10, BIN3-IT1, C6orf62, CLINT1, GARRE1, IDH2, ARL15, CD3G, EIF2D, SFN, CCDC33, GARNL3, SKIC2, BCAT2, GPR161, NOTCH1, JMJD6, USP14, ATP6V0A1, ADAM11, ABLIM1,
NNT, ZNF839, JADE2, CARMIL1, DCN, CTSD, KLHL21, B4GALT1, SMNDC1, DAP, BBS9, GJB1, ZNHIT2, ICAM3, ARHGAP32, IPO13, PSMD2, NUP93, SESN1, ALDOC, GPHN, CYLD, ANXA5, VAV3, FBRS,
HDGFL3, XPNPEP1, DDX19A, ZNF586, FFAR3, AMDHD2, MNAT1, ARG2, CHRNA5, CCN2, ADAM22, COPZ2, NRG1, ATG12, HOXD10, ARL6IP4, CLCN4, DLEU1, PTK2B, ADH5, TMCO1, CCKAR, ARL4D, EED, EIF4A1,
EDNRB, CA12, DHX34, B3GNT1, SPAG7, AOAH, PHGDH, MAP2K5, APBA1, AKT3, HAND2, BMS1, ATP2A3, AKAP13, DDB2, GNPDA1, ZSCAN12, TMEM97, DSP, PUM2, CALU, HSPH1, ABCC2, AGK, CPSF1,
CCNT2, CDK18, CYP27B1, ABCD2, DUSP1, CREBZF, GCFC2, PRB1, DLG1, HESX1, AUH, GNG11, CD6, ACVRL1, SORBS3, MELK, BNIP3L, CRBN, HLA-E, HARS1, KIF14, OSGIN1, ADAMTS7, DUS1L, ARSL,
CD4, ARHGAP35, CDH1, CDC25B, DAXX, FN1, RHOV, TASOR2, GREM2, DNAJA3, EXO5, STAT3
